Organism: Homo sapiens
Source: Enrichr library Sciplex Drug Perturbation Signatures 2025
Set type: genes differentially expressed after treatment with a drug or compound
Resource: https://jaspar.elixir.no/

Up-regulated or higher (500):
TCEA1, ACACA, SLC25A3, MGLL, PRKDC, PPA1, FBXW11, SRSF11, USP14, WASHC4, POLR1A, GTF2E2, GPC1, GGA2, AQR, TXNDC11, LIN9, TCF7L2, SREBF1, PSME4, TKT, RPS27A, IGF2R, CYB5B, MORC4,
AREL1, GANAB, ARL4C, PPP1R12A, SDCCAG8, DIS3L2, HSP90AB1, COPA, UNC13B, CCNB1, SLC3A2, PKN2, MTDH, PDIA6, SPATA17, IFT88, ADNP, HEATR1, NFIB, UBL4A, UCHL1, BOD1L1, HDGF, SLC25A36, KPNA6,
KRT81, SLC30A5, VOPP1, VPS53, TLN1, PCM1, CPEB2, DEK, BPTF, AKR1C2, DNM1L, GNB1, S100A6, ATP5MC3, KCNH8, ATP5F1E, MDN1, ATP5F1B, GALNT15, NRCAM, KIRREL3, PLCE1, POLR2L, CORO1C, DDX18,
PHF12, PSMD11, MFHAS1, KATNBL1, BCCIP, PFKP, GLG1, EPB41L1, RYK, HSPA9, SPAG7, RRAS2, KIAA0232, COX8A, CDC42, ZMYM4, PRPF40A, SRFBP1, TAX1BP1, KRT8, SMIM14, TRIM44, AGO3, NCOA3, CCNYL1,
SPTAN1, U2AF2, SRP72, CLIC1, G3BP1, RPS9, YWHAZ, EEPD1, PLAUR, SH3GLB1, CD151, FKBP14, FTL, FLNA, SMIM44, MICU1, PSMB5, MYOF, CAB39, HNRNPF, EIF5AL1, ICE2, ZNF592, ABHD18, RAB33B,
ITGB1, NOP58, KPNB1, KRT18, RPS23, TMED10, DSPP, TUFM, RPL13A, SAFB2, PLIN4, BBX, KLHL36, RNF43, WASF2, TCERG1, UBLCP1, NIN, RPS14, PPM1G, RAN, DHX9, FBXL5, TAB2, MGME1,
PPP4R3A, VEGFB, CRLF3, PTPN11, SMARCA1, SAE1, COASY, PGGT1B, ITGA2, MARCKS, MAPKAP1, CAPN1, ENO1, ATP2B1, RNF103-CHMP3, COPS3, STK4, NBAS, UGDH, DCBLD2, TM4SF1, YWHAG, TNS3, AGPAT1, RNF19A,
SYNGR2, S100A4, TMPO, GSTO1, RPSA, CRTAP, NCEH1, CKAP4, H3-3B, SNX13, DYNC1H1, SLC7A5, SCMH1, FBXO22, CEACAM6, GMCL1, P3H4, TPR, CSTPP1, PCED1B, TNFRSF10B, RPS5, PTGES3, SKIL, G6PC3,
RBM15, TBX18, YWHAB, KIF5B, YWHAQ, HSPD1, RPS19, ZDHHC5, LIPH, HIF1A, TGOLN2, COX7A2, DSTN, MAP4, WNK1, ZNF780B, CLASP2, ROCK2, FASN, CAAP1, PYDC1, VIM, GCLC, TGFBR2, GOLGB1,
SRP54, PRDX1, HJURP, NR3C1, RSPRY1, OSBPL10, PA2G4, KIF21A, TNFRSF10A, RAB6A, KRT7, ANXA2, RABGAP1L, PRRC2C, ALKBH5, HSP90AA1, ABTB3, GOLIM4, SQSTM1, ZNF7, ALDH3A1, GPRC5A, PTDSS1, RTN4, NACC2,
RNASE3, LDHB, ECPAS, DCBLD1, HSPA8, DTD1, EMC3, CORO1B, ATP1B1, MARCHF6, DCAF7, SKIC3, AHNAK2, PIK3R4, SCD, LDHA, ATXN2, LAMB1, KIAA1191, CAVIN1, HMGCS1, WDR72, HACD3, BRCA1, RPL27,
CSRP1, MYCBP2, IPO7, CDH2, ZNF652, PTGS2, EDN1, CPNE4, CBX5, CHD4, NUP98, GCNT3, ATP6V0E1, EGFR, KIF2A, XRCC5, MAP1B, MARK3, OSGIN2, VPS13C, MGST1, DNMBP, NAA50, VPS72, URM1,
DST, YBX3, ANKLE2, PKM, ZBTB38, MCM9, TMEM245, BTBD7, UBR4, ARID4B, ZNF43, MYH9, TMBIM6, PRR11, ALDH3B1, ILF3, AVPI1, RPS2, ASPH, RACK1, CHCHD3, SMOX, FBXL18, MBTPS2, CTPS1,
ABL2, PIK3C2A, ARID1B, ANXA7, NRP2, NPC1, ZBED4, ZNF566, ARHGAP32, VCL, CCT3, APMAP, SET, FZD6, ATP6V0D1, BTBD1, STEAP2, CD44, ZC3H3, HIPK2, SLC7A11, PTPRK, DUSP4, SENP6, GCN1,
PDE4B, PABPC1, RBBP6, AKR1C3, UTP4, UBE2V2, YME1L1, CDC50A, CDC27, ARHGAP24, RPL23, NRIP1, TANC1, CD81, CANX, PMEPA1, VPS13A, ERC2, LRP10, HSPA4, ACTR2, CHMP2A, SUPT5H, TPM3, TNS4,
PDS5A, P4HB, GSTP1, TDRD3, MTCL1, NQO1, STAMBP, RNF167, RPL12, DDX56, AREG, PLOD2, TP53, MPG, CALD1, AP1S3, JPT1, BAZ2A, RPS16, DHCR7, UBXN4, CALR, TGIF1, CST3, KIFBP,
HEXB, SIGMAR1, IGFBP4, PI4KB, SFPQ, APPBP2, RPS6, MRPS27, DCLK2, NPTN, BCLAF1, ZCCHC2, TGM2, RPLP1, ZFP36L1, NUDT5, VDAC1, HPCAL1, IPO5, DEGS1, RPL37, TTC21B, MCFD2, ZNF207, PRELID2,
ZNF280D, POTEF, BAZ1A, MUSK, GNPDA1, ABCD3, CTSS, DAG1, ERC1, RPL35A, SBNO1, ZDHHC9, CLTA, SNRPA, NOSTRIN, ASPM, AKR1B10, CNOT9, SMC5, EIF3A, GRAMD1A, CDK6, PPIG, EIF3E, SMG7,
CNOT1, TP53I3, CTDSPL, POFUT1, RAB11FIP1, COPZ1, POLR2A, HNRNPUL1, ERRFI1, SGCD, MRPS34, PPIA, PHACTR4, TMEM147, RESF1, CCDC47, NRDE2, KLHL8, RAI14, LRPPRC, TPI1, ACTN4, MYO9B, NDUFS1, TVP23B,
SLPI, CDC73, CLIP2, RPL5, UBB, NSRP1, PDXK, RPL29, SLIT3, JUP, TFCP2, KDELR1, ACLY, TOR1AIP2, BICRAL, PDSS2, DYNC1LI2, SEPTIN9, ST3GAL2, MORF4L2, S100A10, NHSL1, SLC12A2, CPA6, FAR1

Down-regulated or lower (499):
ABCC2, ABCC3, ABCC4, ABHD12, ACBD6, ACSL3, ACYP2, ADCY9, AFF1, AGAP1, AGFG1, AHCYL2, AHI1, AK1, AKAP10, AKAP12, AKAP9, AKT3, ALG8, ANK3, ANKRD11, ANKRD17, ANKRD27, ANKRD44, ANP32B,
AOPEP, AP2A2, APP, ARHGAP17, ARHGAP21, ARHGAP26, ARHGAP42, ARHGEF12, ARHGEF28, ARID1A, ARL15, ASAP1, ASH1L, ATE1, ATL2, ATP1B3, ATRN, ATXN1, ATXN3, AVL9, BABAM2, BCAP31, BCAS3, BICC1, BICDL1,
BMPR1A, BMPR1B, BRAF, BRIP1, C2CD2, CACNA1D, CACNA2D1, CAPNS1, CARMIL1, CARS1, CCDC92, CD320, CDC42BPA, CDC42SE2, CDKL5, CDS2, CENPP, CHD1L, CHD6, CHD9, CHPT1, CLASP1, CLIP1, CLPTM1, CLTC,
CLU, CMIP, CNKSR2, CNKSR3, CNNM1, CNOT2, CNTN1, COL4A3, COL4A4, COL4A5, COMMD10, CREBBP, CRIM1, CRTC3, CSGALNACT1, CSNK2A2, CSPP1, CUL1, CUX1, CYP24A1, CYTH3, DAPK1, DCP1A, DDX54, DENND1A,
DGKG, DHX33, DIAPH2, DIAPH3, DIPK1A, DIS3L, DNAAF9, DNAH14, DNAJC7, DOCK1, DOCK5, DSCAM, DSG2, DYM, EDARADD, EFNA5, EHBP1, EIF1, EIF2AK2, EIF4G3, ELF2, ELMO1, ELP2, EML4, EP400,
EPS8, ESYT2, ETNK1, ETV5, ETV6, EXOC4, EXOC6, EXOC6B, EXT1, EZR, FAF1, FAF2, FAM13B, FAM168A, FAM177A1, FAM222B, FARS2, FBXL17, FBXL20, FBXO17, FBXW4, FCGBP, FCHSD2, FDPS, FHIT,
FILIP1, FN1, FNBP4, FNDC3A, FOXK1, FOXP1, FYCO1, GABRB3, GAREM1, GBE1, GCLM, GDNF, GLDC, GLIS3, GMDS, GPC6, GPCPD1, GPX2, GRIN2D, GRIPAP1, HDAC4, HDLBP, HEATR5A, HECTD4, HGSNAT,
HIBADH, HINT1, HIP1, HM13, HMBOX1, HP1BP3, HSDL2, IMMP2L, INTS7, INVS, IQGAP2, IRS1, ITPRIPL2, ITSN2, IWS1, JMJD1C, JPT2, KANK1, KANSL1, KDM5A, KIF13B, KIF18B, KIFC3, KYNU, LARGE1,
LGALS8, LITAF, LLGL2, LMBR1, LPAR1, LPGAT1, LRMDA, LRP6, LRRFIP1, LRRFIP2, LTAP1, LTBP1, MACROD2, MAML3, MAP3K13, MAP3K14, MAP3K20, MAP7, MAPK8, MBD5, MBOAT7, MCTP1, MCU, MED13, MED13L,
MEIS2, METTL16, MGRN1, MGST3, MMAB, MPP3, MRTFA, MSI2, MTA3, MTHFD1, MTMR1, MUC5AC, MYADM, MYH10, MYL12A, MYLK, MYO10, MYO18A, MYO19, MYO1E, MYSM1, N4BP2L2, NBEA, NBEAL1, NBR1,
NCOR2, NEK7, NFAT5, NFATC2IP, NFE2L2, NFX1, NGLY1, NIBAN2, NIPBL, NLK, NOVA1, NR2C1, NR6A1, NRDC, NRP1, NSD2, NSMCE2, NT5C2, NTN4, NUMB, OPHN1, OSBP, PACS1, PACSIN2, PAFAH1B1,
PAN3, PAPPA, PARD3, PARD3B, PBX3, PCBD2, PCDH9, PCGF6, PDE10A, PDE3A, PDE4D, PDE8A, PFN1, PGRMC2, PHB1, PHF8, PHGDH, PHKA2, PHKB, PHLPP1, PIBF1, PITPNC1, PLA2G4A, PLCB1, PLCB4,
PLCH1, PLEKHA5, PLEKHA6, PLPP1, POC1B, PPM1B, PPP1R9A, PRKAR2A, PRKCA, PRKRIP1, PRPF8, PRRC2B, PSD3, PSEN1, PSMB7, PTBP2, PTGES2, PTGR1, PTK2, PTP4A2, PTPN3, PTPN4, PTPRG, PTPRJ, PTPRM,
PTRH2, PYGO1, QTMAN, R3HDM1, R3HDM2, RAB10, RAB1A, RAB28, RAB3GAP1, RAB3GAP2, RAB5A, RAD18, RALGAPA2, RAPGEF1, RARRES1, RASSF3, RBFOX2, RBFOX3, RBM20, RBM3, RBM47, RBMS2, RBPMS, RDX, REEP5,
RERE, REV3L, RFX7, RGS17, RHPN2, RILPL1, RNF10, RNF145, RNF216, RNF34, RPAP2, RPH3AL, RPL18, RPL19, RPL3, RPL36A, RPS12, RPS15, RPS27, RPS6KB1, RPTOR, RSF1, RSL1D1, SARAF, SCAF8,
SCLT1, SEC31A, SEPTIN6, SERPINE1, SGCE, SH3D19, SH3PXD2B, SHANK2, SHC1, SHQ1, SHTN1, SIK3, SIPA1L1, SIPA1L3, SKA2, SLC20A1, SLC20A2, SLC22A3, SLC23A1, SLC2A13, SLC30A6, SLC39A11, SLC4A2, SLC67A1, SLX4IP,
SMAD2, SMAD3, SMARCC2, SMG1, SND1, SNRPD2, SPAG9, SPATS2L, SPG7, SPIDR, SRBD1, SREBF2, SRGAP1, SRPK2, SSH2, SSR1, SSR3, ST6GAL2, STK32B, STX8, SUMF1, SYNE2, TACC2, TAF15, TANK,
TATDN1, TBC1D14, TBC1D8, TBL1X, TCF12, TEAD1, TFPI, THRB, THSD4, TIAL1, TJP1, TM4SF20, TM7SF3, TMC7, TMCC1, TMEM117, TMEM120B, TMEM135, TMEM164, TMEM192, TMOD3, TMPRSS4, TNPO1, TNRC18, TNRC6A,
TOM1L2, TOP6BL, TP63, TPD52, TRAPPC9, TTC28, TTC7A, TUBGCP2, TXNRD1, UBE2E2, UBE2Z, UBTF, UBXN7, UNC13A, USP34, USP54, VAC14, VAMP2, VCAN, VDAC2, VMP1, VPS13B, VPS35L, VRK1, VTI1A,
WAC, WDFY3, WDR26, WDR35, WDR4, WWC1, WWOX, WWP2, XBP1, YTHDC1, ZBTB20, ZCCHC7, ZEB1, ZFAND3, ZFYVE9, ZKSCAN1, ZMAT4, ZMYM2, ZNF189, ZNF277, ZNF609, ZNF618, ZNRF3, ZSWIM6

Gene list: A549 AG-14361 10UM 24H
